Piracetam-2500 mg/kg in CMC-Rat-Brain-3d
Rattus norvegicus, Enrichr library DrugMatrix

Set type: genes differentially expressed in rat or human cells and tissues after a compound
Resource: https://ntp.niehs.nih.gov/drugmatrix/

Up-regulated or higher (330):
Aasdhppt, Abca2, Abcb10, Abhd6, Abi1, Acsl3, Auh, Agrn, Aldh18a1, Ankrd13c, Ankrd46, Ap1s2, Ap2m1, Apeh, Arf4, Arf5, Arid2, Arl2bp, Arl8a, Arl8b, Armcx2, Asic2, Astn1, Atp1a3, Atp2b1,
Atp5f1d, Atp5pb, Atp5po, Atp6ap2, Atp6v1f, Atrnl1, Baiap2, Bcap31, Bcas1, Bex3, Blzf1, Bsn, Btbd1, Btbd10, C18h18orf54, C1h19orf48, C1qbp, C1qtnf4, Cabp1, Cacna2d3, Cacnb3, Calm2, Calm3, Camk2a, Camk2b,
Camk2g, Camk2n1, Cbln2, Ccn3, Ccnt2, Cdc16, Cdc42, Cdc42bpb, Cdip1, Cfl1, Cggbp1, Cipc, Ckap5, Clns1a, Cltc, Cnot10, Cox5a, Crym, Cs, Cspg5, Csrp1, Ctxn1, Cx3cl1, Cyrib, Ddn,
Ddx42, Dennd5a, Dhrs7, Dkk3, Dnaja2, Dusp3, Dusp7, Dynll1, Dyrk2, Echdc2, Ecpas, Egr4, Eif2s2, Elavl3, Elmod1, Enc1, Epha4, Ethe1, Etnk1, Fam107a, Fam237a, Fam89b, Fam98b, Fdps, Fgfr2,
Fkbp1a, Fkrp, Fth1, Fyttd1, Gabbr1, Gap43, Gbe1, Gda, Gdf1, Glcci1, Glul, Gnao1, Gpatch8, Gpc1, Gpcpd1, Gpm6a, Gpr21, Gpr88, Grm3, Gstp1, Hcn1, Hdip1, HIAT1, Hif1a, Hnrnpk,
Hp1bp3, Hpca, Hprt1, Hsbp1, Hspe1, Ibsp, Irf2bpl, Itpa, Ivns1abp, Kcnb1, Kctd1, Kdelr2, Kifap3, Klf9, Ldha, Ldhal1, Lin7b, Lmbrd1, Lmo4, Lrpprc, Lrrc4c, Ly6h, Lypla2, Lzts1, Macroh2a1,
Mal2, Map1a, Mapk11, Mapt, Mast3, Mat2b, Mbp, Mdh1, Mdh2, Miga2, Mkrn1, Mlip, Mrps30, Msl1, Mt3, Mtmr2, Naa60, Napa, Ncdn, Ndel1, Ndrg1, Ndufa3, Ndufa5, Ndufb11, Ndufs7,
Necap1, Nedd8, Nek7, Cbfb, Nme2, Nptn, Npy, Nrsn1, Nsmf, Otub1, Oxsr1, Pacsin2, Pcsk1n, Pdcd7, Pde10a, Pde6d, Pdp1, Pdpk1, Penk, Pfdn1, Pgam1, Pgm2l1, Phyhip, Pianp, Pias1,
Pip4p2, Plcb1, Plk2, Pon2, Popdc2, Ppp1cb, Ppp1r13b, Ppp1r1b, Ppp1r9b, Ppp2r1b, Ppp2r5c, Ppp3ca, Ppp3r1, Prickle1, Prkcz, Prpsap2, Prrt1, Psat1, Psma6, Psmc1, Ptcd3, Purg, R3hdm1, R3hdm2, Rab3a,
Rab6b, Rap1gap, Rapgef4, Rcan2, RGD1561181, Rgs4, Rheb, Rims1, Rnasek, Rnf187, Rnf7, Rps10, Rps8, Rpsa, RT1-DMa, Rtn1, Rtn2, Sall2, Scg5, Scn1a, Scn1b, Scn3b, Selenof, Selenom, Selenow,
Septin6, Serbp1, Sesn1, Sgta, Slc12a2, Slc12a5, Slc35b3, Slc39a10, Slc45a4, Slc9a6, Smc1a, Snrpel1, Snx3, Spsb1, Sptbn1, Sptbn2, St6galnac3, Stmn1, Stmn3, Strn4, Sts, Stt3b, Sub1, Sult4a1, Susd4,
Sv2b, Swi5, Syndig1, Syne1, Syngr3, Syt4, Syt5, Tac1, Taf5l1, Tcf4, Tfrc, Thada, Tm9sf2, Tmcc2, Tmed7, Tmed9, Tmem200c, Tmem256, Tmem50a, Tmem59l, Tmem65, Tmod1, Tpd52l1, Tpt1, Tram1,
Trappc10, Trappc13, Trim2, Ttc19, Ttc28, Ttyh3, Tuba1b, Ubl3, Uchl1, Uqcrc2, Uqcrh, Usp14, Usp20, Usp33, Vdac3, Vegfa, Vmp1, Vps18, Vsnl1, Wdfy1, Wdr1, Wsb2, Xpo7, Ybx3, Yipf5,
Ywhah, Zfhx4, Zfp142, Zmynd8, Zp3

Down-regulated or lower (270):
Tgoln2, Reln, Amfr, Ran, Phpt1, Banf1, Atp5f1a, Cox7b, Hpcal1, Prelid1, Aldh3a2, H1f0, Pmvk, Lamtor4, Cops6, Adprs, Hdac11, Clu, Taldo1, Mettl3, Paics, Mbd3, Nit1, Khk, Neurod1,
Manbal, Pmpca, Emc2, C18h18orf32, Ccr5, Prph, Sdhb, Hcfc1r1, Dus1l, Rpl23, Zeb1, Rtn4, Snapin, Fos, Synj1, Ccdc47, Pcsk7, Abcb6, Cpeb4, Ppa1, Dpp7, Sars1, Terf2ip, Asxl1, Plcg1,
Smim29, Dapk1, Pld2, Pmm2, Dst, Txndc15, Rnf130, Tmem38a, Dync1li2, Akt3, Pts, Olig1, Aig1, Capn15, Dgkg, Cyp51, Tubb4b, Psmd4, Aifm3, Glod5, Cabin1, Sparc, Adora3, Degs1, Rrp7a,
Exosc5, Chgb, Atp6v1c1, Sparcl1, Rps15, Slc6a1, Slc6a18, Nudt3, Fbxo2, Igfbp5, L1cam, Alas1, Acly, Bap1, Sae1, Baz1b, S100b, Picalm, Ncoa3, Acsl4, Aqp4, Eif4a1, Smad5, Bloc1s2, Cadps2,
Mgat3, Selenop, Nlgn2, Habp4, Cldn11, Acta2, Rai14, Hmga2, Snw1, Sf3b2, Jun, Adra2b, Mpc1, Chmp5, Hspa8, Zfp469, Mrfap1, Tusc3, Copz1, Pecr, Apoc1, Bach1, Chpf, Dusp2, Psmb3,
Rit2, Ppp1r18, Nrbp2, Faap24, Map3k12, Tollip, Scoc, Cops9, Anapc11, Abcf2, Pgap6, Ncln, Eef1b2, Plekhb1, Marcksl1, Cisd1, Mvk, Katnbl1, Atp1b1, Tsc22d1, Rpl12, Prdx1, Hipk1, Asic3, Slc7a1,
Btf3, Kcna2, Wscd1, Rtl8a, Gldc, Nisch, Nptxr, Anapc2, Itga7, Septin2, Pkp4, Mrps25, Zfp219, Rps6, Gng3, Ypel3, Lage3, Cyp1b1, Rbbp7, Cox7a2l, Gars1, Ndufb7, Pan3, Rab11b, Smim48,
Atp5mc1, Mif, Mrps5, Rexo2, Enpp2, Apoe, Gng13, Plp1, Akr1a1, Rps11, Ppp4r3a, Lrp1, Abtb2, Lrpap1, Rasa3, Bnip3l, Ngdn, Stmn2, Rabl6, Trir, Eif3g, Septin4, Atp1b3, Rraga, Ptgds,
Slpi, Prex1, Apod, Sert1, Use1, Nrep, Ubqln1, Zfp180, Lamp1, Laptm4b, Nkain4, Higd2a, Ndufb10, Stx1b, S100a1, Coa5, Cops4, Ank2, Map1b, Sncg, Sumo3, Pabir1, Puf60, Tmem50b, Cd99l2,
Atp6v0b, Inhbe, Gstt3, Atrx, Nap1l4, Trappc2, Brpf1, Isca2, Wbp1l, Bsg, Eif5, Mvd, Numa1, Igfbp2, Rab11fip5, Vps4a, Hspa5, Grin1, Mpnd, Akap17a, Thap3, Prkd3, Pnp, Ppm1f, Gnb1,
Il16, Perp, Nnat, Ywhag, Tacr1, Samm50, Hal, Papss1, Meg3, Psmb7, Nrbp1, PMF31, Fabp7, Idh3g, Gsta2, Map2k5, LOC685548, Srsf5, Tpsb2, Mllt6
